Organism: Homo sapiens
Source: ChEA3 benchmark signatures
Content: genes that go up after a single transcription factor is knocked out, knocked down or overexpressed (GEO study)

Genes (402):
RPL8, EIF6, RPS3A, EIF3I, KIF5B, RPL32, SRP14, EIF2S3, RPS18, SRSF1, CBX6, HOOK2, RPL23, ENO1, PHB1, ADI1, TMSB4X, NCOA4, ERRFI1, TUBA1A, MAPK1, KRT18, RCC2, RPL37, RPL14,
RPL31, RNASE1, OSBPL8, SQSTM1, AKAP12, PDZD8, DNAJA1, YWHAB, FBXW2, ABHD10, DSP, CLU, GNAS, TRIM25, COTL1, SLC25A21, MT-CO2, COX7C, RPL28, RPLP2, RAB10, SLC25A6, RPS4X, DHRS2, KLHL21,
EIF4A3, S100A6, EIF3F, TPM4, CCNG1, SEC61A1, ARL6IP1, MTPN, SON, FLII, TNFAIP1, CALM2, CALM1, EIF3L, CNN2, COXFA4, SERP1, DDX3X, RNASE12, CSDE1, KRR1, LSR, MYO1E, GAPDH, MRFAP1,
NSF, UBQLN4, NF2, PRPF8, PAK2, LDHA, CYFIP1, CALR, JUP, PLS3, TARDBP, B2M, G3BP2, STARD7, MAP2K3, TCP1, RPL15, EFHD2, FLNA, JUN, RANBP2, SNRNP200, TUBB4B, P4HB, MYL9,
H1-0, AHCY, RPL22, COPA, SETD7, MED13, TTLL12, PPIA, FAT1, CCT7, UHMK1, NOTCH2, ZYX, MT-ND4, GSR, RPS14, SLC25A3, CHMP1A, SELENOI, UBA52, EIF4H, PABPC1, ARPC2, CITED2, LRPPRC,
HUWE1, DIAPH1, TMEM64, SMN1, MYH9, CDK6, FTH1, RPL6, SRRT, RPS29, SMAD5, ITGB1, SUPT6H, IFFO2, EIF4G2, KRT19, JPT1, RPS6, CAVIN1, PABPC4, ADAR, ATP5MC2, ARHGAP29, THBS1, AP3S1,
RC3H2, TMSB10, TMEM123, LRRK1, CAV1, CNOT1, SERPINH1, RPS13, ANXA1, PRDX1, RPL34, GPRC5A, SUPT5H, NAP1L1, APP, CLUH, CAV2, TXNRD1, DAZAP2, UBA1, RPL4, DSTN, PFN1, AP2B1, TAGLN2,
RPS11, ZNFX1, HDAC2, SKP1, MTOR, PGK1, YWHAQ, NRBP1, MYOF, RPL7A, PDCD11, MTUS1, PRKAR1A, PMAIP1, M6PR, RPS25, S100A11, DDX5, PTMS, ASNS, RPS5, ACTR2, TSLIG3A, LDHB, LIMA1,
RAB1B, TWF1, RPL11, UBC, NOLC1, SERF2, UBE2D3, HIPK3, HIF1AN, EHD1, GSTP1, PFKP, CANX, SIGMAR1, PLK2, RPLP1, WDR1, TES, RPS17, RPL27, EPRS1, KIF1C, CS, BTN3A3, RPLP0,
HNRNPA0, PRR13, KRT8, RHOC, SMARCA5, MT-ND6, TPM3, MLEC, HLA-E, ESYT1, EIF3H, HNRNPU, RPL12, MT-CO3, H1-10, LRRC58, ATP5F1B, ST13, RPL26, MT-ATP6, YKT6, RPL7, RPL41, CEMIP2, MT-ND3,
UBB, EIF2AK2, TEAD1, EFR3A, SRXN1, SEC23A, FAM168B, PAICS, ARIH1, MT-ND5, USO1, JUND, GNAI2, CFL1, RPL18A, SEPTIN6, RACK1, TPM2, RPL36AL, PTPN11, GLO1, ZNF24, HSPA1B, CTNNB1, CLTA,
FLNB, MTCH1, APLP2, RPS7, COPB2, ATP1A1, FXR1, RPS15A, S100A10, EEF1B2, RPS21, DYNLL2, DCTN5, UQCRB, YBX1, POLR2A, TRIM28, GCN1, GDI1, PEBP1, ALDOA, IQGAP1, EEF2, YWHAG, ATP5F1A,
TPT1, CALM3, G3BP1, VCP, YY1, IMPDH2, RPL39, TRAF4, AMOTL2, RBM4, ACLY, RNF10, NT5C2, RPS16, IST1, RPS19, NUCLEOLIN, ANXA5, DUSP5, RHOB, TUFM, STMN1, RPS26, SFPQ, ARL5B,
NMD3, RBM12, KRT80, RPSA, EPHA2, MT-CYB, RPS27, PPP2R1A, NEBL, PLOD1, TMBIM6, POLR1G, RPL30, PYGB, EIF3M, QSOX1, CNN3, ANXA2, RPS27A, CCN1, ATXN7L3B, DYNC1H1, RPS20, PERP, LRRC59,
COL12A1, MDH1, SRRM2, HADHA, EXOC7, FTL, RPS10, CTNND1, PRKDC, CTNNA1, BAG6, CYB5R3, MYL6, BLTP2, SMARCE1, MACROH2A1, MFSD12, SNU13, RPL27A, RHOA, SOD1, NPEPPS, RPL5, HLA-A, PLCD3,
HLA-B, ATP6V1A, ARF4, FKBP4, FTSJ3, APEX1, EIF4A1, YBX3, RPL13A, SERINC5, SEPTIN11, MYL12B, AP2M1, NQO1, IARS1, CAP1, POLR1A, SLC2A3, SMARCC1, TSPYL1, MCL1, TTC19, RPS3, HLA-C, EEF1D,
EEF1G, NONO

Experiment: GLI1 SIRNA HCT116 HUMAN GSE57871 8HR RNASEQ UP
